Organism: Homo sapiens
Source: Harmonizome dataset LINCS L1000 CMAP CRISPR Knockout Consensus Signatures
Set type: gene perturbation
Association: gene-gene associations by differential expression of gene A following perturbation of gene B
Measurement: gene expression by L1000 assay

Increased expression (249):
TMEM176B, GRIA2, MAGEA3, MMP9, CDCA4, MT1F, MT1G, CXCL13, MAP7, MT1X, CXCL1, TMEM176A, MT1E, RELB, MT1H, AQP1, SORD, MT1M, CA2, C1QB, NFKBIE, PRAME, ACP5, EPHB2, PLAT,
C1QA, IGFBP2, MT1HL1, TGM2, OLFM4, CD40, GALC, CXCL6, PCDH9, IGFBP5, KLK11, CD81, CD320, ALDH1A2, ANKRD10, TPD52, NPY1R, TGFBI, PLAU, PLTP, CXCL10, NEFH, CD163, BRD4, NR2F2,
WT1, TSPAN7, EFNB2, KRT6A, ADAMDEC1, VEGFA, TFF3, PLVAP, NRCAM, TARS1, PCNA, INSR, XK, CASP2, RND3, OXTR, GSTP1, SOD2, CHGB, TIMP1, MPO, AOC1, IL13RA2, BASP1, PLAUR,
GNA11, PALLD, KBTBD11, ELAPOR1, ANPEP, IRS2, SERPING1, ACTB, CTSB, RB1, ALOX15B, CXCL9, RUBCNL, CPM, BIK, TSC22D1, MAGEA12, SLC24A3, STAB1, SLCO1B3, CEACAM5, SERPINA1, TBC1D9B, SGK1, TRIP6,
PSAP, EML3, LRP12, NBPF10, MMP7, ITGA3, MYO1D, GGH, CD151, PLCB4, KLK10, HMG20B, SERPINB4, SPARCL1, ACSL1, NFAT5, MSMB, ATP13A3, GCLC, CYP4F3, QPCT, PCSK5, CXCL5, KLK6, GRB7,
TNC, C1S, CDIPT, BGN, TXNDC9, GLB1L2, DST, POU4F1, SLC16A1, TMEM158, AKR1B1, GALNT7, PCSK1, RRBP1, LAMC2, PLAGL1, PPP2R5E, GALNT12, SLC39A14, PPP1R13B, TGFB1I1, PFKFB3, CDC20, BID, BIRC3,
SLC39A6, LOXL1, EPB41L3, CLIC5, ZNF12, TIE1, TNS1, SIRPA, CRK, KLF5, RNF167, SLCO2B1, AHNAK2, ALCAM, COL15A1, ZBED2, PDLIM4, DRC9, SERPINB3, TRAF3, EIF5B, ESD, ITGB4, ACSL3, HDAC4,
TXN, AMPD3, MMP14, SDC3, FZD6, KLF7, RGCC, SACS, CD38, ABHD2, DNAJC6, MT2A, SLC27A2, CLPTM1, SCGB1A1, KCNK3, KHSRP, CLASRP, CYP2A6, HOXB7, NAA15, AHSP, ACTN4, RUFY3, TPBG,
PAIP1, PCGF2, VWF, CCL19, EGR1, OLFML2A, CXCL11, TRAF5, LRIG1, CYP27B1, DNAJB2, ACTN1, IL18, SH3BGRL, KRT6B, JUP, GNG12, ITPRID2, LGALS3BP, NEO1, BCL2L14, RAB14, CDH17, ECE1, NR1H3,
NBL1, PLA2G7, SLC22A5, DEFA6, MICALL2, SUSD6, CSNK2A2, THOC2, TXNL4B, RAD23B, PLBD1, ELK3, BTG1, RETREG1, SMARCC2, SEC62, ZBTB38, RASA4, SLC39A8, TCN1, DENND4C, CD14, PTPRD, NDRG2

Decreased expression (250):
POLR2D, DKK1, ADI1, FST, NVL, STK10, COLEC12, PEG3, DHDDS, DAPK1, SYNE3, KRT19, SCGB2A1, PAPSS2, MB, LAMP5, CX3CR1, PLK1, SIRT3, FBLN1, MMD, F2RL1, PLAAT3, CCDC85B, PEG10,
VTCN1, DHRS2, GPC3, MEF2C, SLC2A3, ISG15, CHMP6, BST2, KLF2, NRGN, DDIT3, GSTM3, CRIP1, TMT1A, CD52, TNNC1, HSPB7, VAMP8, LOX, AFP, SPINK1, SERPINB8, APOA2, TMPRSS4, ACTA1,
LGALS13, HAS2, STEAP1, ADIPOQ, SDC1, APOBEC3G, UBE2E3, ADM, ATF3, PPP1R3C, DSP, PHYH, HLA-DQA1, SLN, SRSF7, IFIT1, FHL1, CRLF1, TNNC2, EVI2A, ANXA6, RGS4, CD36, GLO1, THBS2,
LCP1, AHSG, CHST15, DOK5, S100A7, F3, TMEM50B, TTN, ADK, TYRP1, CALML5, DCN, ADD3, IMPA2, CASD1, NEDD9, MYBPC1, CYB5A, TLCD3A, PPP1R1A, PALMD, FAM234B, TTLL1, PRB4, ACTN2,
THBS1, ASS1, PRODH, GOT1, NREP, VAV3, PRB1, TM4SF1, EPAS1, TNNI2, TIMM22, TGFBR2, PENK, DIPK1A, ADH1B, OAS1, TNNI1, SH3BGR, NAGK, MAT2B, IKZF1, EPCAM, ATP1A2, CYCS, TIMP3,
COX7A1, LAIR2, PRKCQ, MYOT, ALB, DUSP1, ODC1, HS1BP3, BICC1, PDE4DIP, H1-10, PKIA, TFF2, NPTX2, APOB, CCN5, MYL2, C4BPB, ADGRG6, GPX7, ICAM2, YWHAZ, SAMHD1, CGA, GUK1,
ACOT9, TGFBR3, THBS4, TSPAN8, PPARG, COBLL1, ZW10, MYL11, S100A10, BCL11A, SCGB2A2, MX2, PPP3CA, BPHL, CGRRF1, PTPRM, MYL1, MUC5AC, PROM1, ACSS3, CFD, CSRP3, FGG, MAP2K5, MORF4L2,
GNG11, GLT8D2, CEP57, FOLR1, LDB2, IFI44L, MYBPC2, AK1, AP1S2, PLIN1, GCHFR, H2AZ2, PLAAT4, IDH2, LIN28A, C11orf71, TFPI, SUPV3L1, DDN, USP25, OLFML3, SRPX, NARF, UGP2, P4HA1,
TTC1, SYNC, MED20, LRRC15, FRZB, KLHL41, PYGM, PCOLCE2, YPEL5, COL10A1, FCMR, COL11A1, SNRNP25, SCGB1D2, OAS2, OSBPL3, MEIS1, ANAPC13, PCYT2, CKM, MDK, LIMCH1, TPST2, RAP1B, TIMM17B,
ZNF106, PTGIS, PRRX2, APOH, CARMIL1, PER3, IFI44, PLIN2, MYH2, MRPL28, PTPN13, PRB3, SH3TC1, PPP3CB, CIDEC, STS, LPIN1, AMPD1, RXRA, METTL9, RNF38, ENC1, COG2, NXN, ODAM

Gene set: HCRTR2
hypocretin (orexin) receptor 2. The protein encoded by this gene is a G-protein coupled receptor involved in the regulation of feeding behavior. The encoded protein binds the hypothalamic neuropeptides orexin A and orexin B. A related gene (HCRTR1) encodes a G-protein coupled receptor that selectively binds orexin A. [provided by RefSeq, Jan 2009] (NCBI Entrez Gene Database, 3062)
Link: https://ncbi.nlm.nih.gov/gene/3062
